Doxycycline (monohydrate)_SNU-1
Homo sapiens, Harmonizome dataset Tahoe Therapeutics Tahoe 100M Perturbation Atlas

Doxycycline (monohydrate) perturbation in SNU-1 cell line (Tahoe Therapeutics)

Set type: drug perturbation
Association: gene-drug perturbation associations by differential expression of gene following drug perturbation
Measurement: gene expression by RNA-seq

Increased expression (100):
ADAM10, VCL, PDE4D, EML4, NFAT5, ITGB1, SOX6, ZEB1, PYGB, HDAC9, AHNAK, FLNB, ECT2, SSBP2, PDGFC, RTN4, ERO1A, ZNF292, CAMTA1, EGFR, NBEA, PDE4B, ZFAND3, KDM3A, INPP4B,
CDC73, GSK3B, NAMPT, IMMP2L, CNOT6L, ENOX1, MINDY2, TJP1, RBM39, DSCAM, TBL1XR1, PICALM, LPP, CACNB4, CCNL1, NCKAP1, NBAS, TXNRD1, TGFBR3, EEF1A1, UBR5, ADAM9, BRWD1, TMEM65, EZR,
SPATS2L, NUP58, TBC1D5, JMJD1C, PPP2R2A, QKI, USP3, TFG, PUM2, COG5, ANK2, DYRK1A, VPS13B, SAMD4A, ANKRD11, EVI5, PTBP2, ATP9B, ZMYM2, MATR3, ATOSA, MARCHF6, XPO1, HIVEP2, WAC,
DHX15, TMEM41B, SRPK2, ELOVL5, LUC7L2, SBF2, TTC28, ZFC3H1, DUSP4, PARP4, BTAF1, GLI2, DLG1, PUM1, BMP2K, EIF4A2, DENND5A, HSPA5, MLLT10, NCOR1, KDM6A, SMYD3, ARID2, EXOC4, FNDC3B

Decreased expression (100):
- PTMA (prothymosin alpha)
- GAPDH (glyceraldehyde-3-phosphate dehydrogenase)
- RPS6 (ribosomal protein S6)
- RPS8 (ribosomal protein S8)
- RPL35A (ribosomal protein L35a)
- TPT1 (tumor protein, translationally-controlled 1)
- RPL31 (ribosomal protein L31)
- RPL37A (ribosomal protein L37a)
- RPS3 (ribosomal protein S3)
- RPL9 (ribosomal protein L9)
- RPLP1 (ribosomal protein lateral stalk subunit P1)
- RPS19 (ribosomal protein S19)
- RPLP2 (ribosomal protein lateral stalk subunit P2)
- RPL26 (ribosomal protein L26)
- RPS12 (ribosomal protein S12)
- RPL34 (ribosomal protein L34)
- RPS13 (ribosomal protein S13)
- RPL12 (ribosomal protein L12)
- RPL19 (ribosomal protein L19)
- FTL (ferritin light chain)
- RPS25 (ribosomal protein S25)
- RPL23 (ribosomal protein L23)
- RPS23 (ribosomal protein S23)
- RPS27A (ribosomal protein S27a)
- RPL11 (ribosomal protein L11)
- PFN1 (profilin 1)
- TMSB10 (thymosin beta 10)
- ACTG1 (actin gamma 1)
- RPL36 (ribosomal protein L36)
- RPL7A (ribosomal protein L7a)
- S100A9 (S100 calcium binding protein A9)
- RPS14 (ribosomal protein S14)
- RACK1 (receptor for activated C kinase 1)
- RPS29 (ribosomal protein S29)
- VIM (vimentin)
- RPS17 (ribosomal protein S17)
- HSP90AA1 (heat shock protein 90 alpha family class A member 1)
- RPLP0 (ribosomal protein lateral stalk subunit P0)
- RPS16 (ribosomal protein S16)
- RPL32 (ribosomal protein L32)
- RPL13A (ribosomal protein L13a)
- ARL4C (ARF like GTPase 4C)
- S100A6 (S100 calcium binding protein A6)
- RPS27 (ribosomal protein S27)
- RPL37 (ribosomal protein L37)
- MT2A (metallothionein 2A)
- RPS21 (ribosomal protein S21)
- RPS10 (ribosomal protein S10)
- HSPB1 (heat shock protein family B (small) member 1)
- RPL30 (ribosomal protein L30)
- RPS11 (ribosomal protein S11)
- ENO1 (enolase 1)
- RPL8 (ribosomal protein L8)
- RPL27A (ribosomal protein L27a)
- ENO2 (enolase 2)
- PRDX2 (peroxiredoxin 2)
- RPL36A (ribosomal protein L36a)
- EIF1 (eukaryotic translation initiation factor 1)
- RPL35 (ribosomal protein L35)
- HSPD1 (heat shock protein family D (Hsp60) member 1)
- LOC102724023 (glutamine amidotransferase class 1 domain containing 3B)
- RPS20 (ribosomal protein S20)
- RPL18 (ribosomal protein L18)
- POTEF (POTE ankyrin domain family member F)
- RPL15 (ribosomal protein L15)
- RPS5 (ribosomal protein S5)
- HLA-B (major histocompatibility complex, class I, B)
- RPL5 (ribosomal protein L5)
- RPS24 (ribosomal protein S24)
- RPS15 (ribosomal protein S15)
- ATF4 (activating transcription factor 4)
- EEF1G (eukaryotic translation elongation factor 1 gamma)
- RPL10A (ribosomal protein L10a)
- RPL17-C18orf32 (RPL17-C18orf32 readthrough)
- MYL12B (myosin light chain 12B)
- TPI1 (triosephosphate isomerase 1)
- BMP10 (bone morphogenetic protein 10)
- NACA (nascent polypeptide associated complex subunit alpha)
- RPL38 (ribosomal protein L38)
- UQCRB (ubiquinol-cytochrome c reductase binding protein)
- RPL28 (ribosomal protein L28)
- COX4I1 (cytochrome c oxidase subunit 4I1)
- RPL7 (ribosomal protein L7)
- CENPF (centromere protein F)
- RPS2 (ribosomal protein S2)
- IFITM3 (interferon induced transmembrane protein 3)
- RPL27 (ribosomal protein L27)
- EIF5B (eukaryotic translation initiation factor 5B)
- NDRG1 (N-myc downstream regulated 1)
- NUCKS1 (nuclear casein kinase and cyclin dependent kinase substrate 1)
- RAN (RAN, member RAS oncogene family)
- B2M (beta-2-microglobulin)
- ASTN2 (astrotactin 2)
- S100A10 (S100 calcium binding protein A10)
- PDIA3 (protein disulfide isomerase family A member 3)
- PKM (pyruvate kinase M1/2)
- CPED1 (cadherin like and PC-esterase domain containing 1)
- CITED2 (Cbp/p300 interacting transactivator with ED-rich tail 2)
- S100A4 (S100 calcium binding protein A4)
- SLC25A5 (solute carrier family 25 member 5)
